AD-45-YB25_0.01uM
Homo sapiens, Harmonizome dataset NIBR DRUG-seq U2OS MoA Box Gene Expression Profiles

Dose=0.01uM, Buspirone, 5-HT1A Receptor Agonists;ADRA1B partial agonist targeting ADRA1B, HTR1A (Novartis, 2477)

Link: https://pubchem.ncbi.nlm.nih.gov/compound/2477
Set type: drug perturbation
Association: gene-drug perturbation associations by differential expression of gene following drug perturbation
Measurement: gene expression by RNA-seq

Increased expression (119):
FAU, RPL36, RPS16, LGALS1, RPL35, TMEM258, UBC, RPLP2, RPS19, UXT, RPL30, NME1-NME2, RPS10, RPL28, NDUFB11, S100A6, NDUFA2, LAMTOR4, RPS3, S100A2, UQCR11, RPS5, NDUFA11, DDTL, RPS9,
SSR4, PFDN5, UPP1, COX5B, NDUFB7, RPL13A, C19orf33, NENF, ATP5MF, NDUFB9, POLR2L, BOLA2B, TIMM10, C12orf57, NAA38, MRPL52, S100A9, TMEM219, UBA52, SNU13, CENPX, NDUFA13, ELOB, TSTD1, MRPL41,
RPL18A, PHPT1, PTRHD1, NDUFAF8, PSMB6, CHCHD2, LSM7, NDUFS6, ZNF90, RNASEH2C, PRDX5, UQCC2, RPL18, RNF181, MZT2B, NNMT, OAZ1, MRPL21, VEGFB, CORO7-PAM16, RPS15, BLOC1S1, FES, GPX1, MRPL13,
FTL, RPL8, NBEAL1, GSTP1, RPS18, ZNHIT1, RPL10A, CISD3, NME1, ETV2, TIMM13, MRPL14, SIVA1, EDF1, SERF2, CCDC167, DGCR6L, C1orf122, RPS11, METTL26, RPL12, COX8A, MRPL57, PSMA7, MRPS21,
PITX1, NDUFS7, UQCRH, EIF3K, COX7A2, UQCRQ, COX4I1, SNRNP25, RPP21, NDUFC2, COX6B1, GUK1, RPL34, BLVRB, GPX4, RPL15, ZNRD2, AKR1A1, NDUFB2

Decreased expression (18):
NFKBIA RPL11 RXYLT1 RBPJ LRRC37B SAV1 WTAP ALDH9A1 SMARCA5 NCOA1 TARDBP INTS4 TOR1B GFM2 UBAP2 ZBTB35 HNRNPA2B1 FAM3C
